HCN3 knockdown 96h HCC515
Homo sapiens, Enrichr library L1000 Kinase and GPCR Perturbations

Set type: genes differentially expressed after knockdown, knockout, mutation or overexpression of the named gene
Resource: https://clue.io/

Up-regulated or higher (300):
CACNB1, ZNF197, TESK1, PTTG2, DSN1, H3C3, ZNF234, ANKRD34C, TNFAIP6, TMLHE, MCPH1, NFX1, MC3R, PDS5A, C14orf93, RGL2, CPAP, RAB9BP1, HYI, CDC25C, CIAO1, SENP6, RWDD3, CTAGE1, CDK8,
BMP8B, POLR1F, CCR5, TAS2R9, CEP83, LPCAT4, PRKAR1A, TIMM8A, ADARB1, DNPEP, MDM4, AGO1, IL5, RLN1, GRK1, GNAI3, PLSCR2, SLC35H1, NDUFA9, MAFG, TRGV5, MCF2L, HMG20B, CHML, RECQL5,
BARX1, POLDIP3, GID4, UBOX5, MGAT5, QTGAL, OLR1, BACH1, KLHL35, BORA, PARPBP, RFXAP, CCR8, GATAD1, PLEKHH3, SPATA31F2P, DCTN1, KANSL3, DCLRE1C, CLCC1, SLC45A2, PCDH11X, KIF5C, PGAP3, SKIC3,
RHOT1, CYP2U1, RALGAPB, TIMP1, CENPB, ARFGAP1, SMPD1, NPTX2, ZBTB14, CDH12, NR0B1, EIF1B, VAMP4, SRF, ITGA2, PSMA4, LZTR1, RNF185, TRAT1, PDE1C, SKP2, KDM4C, VIM, TMEM39A, RFX3,
GPR32, RAD23A, SLC39A1, CACNA1G, TBC1D10B, SUV39H2, RPL39L, KRT18, OGG1, NOL3, PAK1, ATF6B, OTOF, CEP170, ZNRD2, ERBB3, SIK2, IMPACT, PLEKHA5, BICRA, ESRRB, NCOR1, INTS13, UPK1A, LIMK1,
POLA1, FAM168A, INVS, SFSWAP, P2RX3, FOSL2, LIMA1, PNPLA6, SPICE1, HSF2BP, NPBWR2, ZSCAN5A, ZNF623, SLC17A4, INSL3, ZNF783, ARF5, HGFAC, PAGR1, PABPC4, GGA1, DPM2, NOL6, CEBPB, CDC23,
CENPT, COL8A1, PRX, RAB1A, SPAST, NPRL3, BRF2, RGS16, CD82, LANCL1, FASTKD3, CDK13, OR2F1, MAGEB4, ADAM3A, DENND1B, TTI1, RBM34, BCAN, GTF3C5, LEPR, EML3, FEZ2, GMPR, TIMM22,
POLR3D, BMPR1A, SLC25A30, NAT9, ZNF480, IFNA6, TNIP3, PVT1, COPG1, RBM26, FAM149B1, ACACA, USP14, ZFP64, TROAP, CLNS1A, TTK, MIS18BP1, NDUFAF5, DPY19L4, SPACA1, TTC31, ASMT, ID2B, CAVIN3,
TCHH, FOXD3, STAT1, EWSR1, SEC24B, FBXO21, GATA3, GFM1, ZNF780B, MSH4, ME2, LOC100131825, C1D, RC3H2, SH2B1, CFAP298, PSD4, PIP4K2B, FKBP15, IKBKE, TRPS1, HTR1E, MAGIX, INSIG1, HDGFL3,
CARF, NOL10, YKT6, MTNR1A, MED6, MEOX2, CDK16, LAS1L, NKX2-2, MST1R, ALOX15, RAB3GAP2, MORF4L1, MINDY2, TXLNG, C13ORF41, THNSL2, LMAN2, TMOD3, TBC1D2, GYPE, PPP2R1A, ASB4, RNF6, NFYC,
SAXO6, ANGEL2, RAB14, SPIDR, PAX3, ANKMY1, DVL2, ELAC1, FSCN3, POU3F3, MS4A5, FBXO4, PJA1, ZC3H13, HJURP, ADM2, NUP160, USP34, ZFX, DCTPP1, TMEM238L, NKAPD1, TEAD3, DDAH1, MOGS,
PRKG2, MEAK7, ALG13, FAM174B, TBX4, NTNG1, H3C6, RHAG, ZCCHC14, TMEM268, CBLC, ATP8A2, NDUFB7, PHIP, DKFZP434C153, YIPF2, ZNF235, HDAC3, TLK1, OCLM, BRD8, TMEM43, LOC100131510, ZNF446, SCRN1

Down-regulated or lower (300):
FGF23, RGCC, ZNF606, GOLGA8G, OR7E19P, EML1, GPD1, CCDC40, RPL29, ARID4B, CFAP410, IMPG2, SRGAP3, P2RY4, CWF19L1, POLR2I, GNLY, C3orf36, ST8SIA2, CRBN, DUSP21, COL13A1, IER3, RCE1, BCR,
CCDC87, HAPLN2, NXF1, CRB1, SPRYD7, CNGA1, MNMIP1, PLA2G2F, ZNF695, ABRAXAS2, CA6, NRAS, TNFSF18, SLC5A7, CFAP70, MED16, KRT38, SORBS1, DNAJA4, FAM120C, C11ORF48, SARDH, FNDC3B, GUCY1A1, PACRG,
PFKFB1, HACD3, TBK1, MAGEC3, SMR3B, HCRTR1, DBNDD1, HTR3B, CYP2C9, PPP1CA, IP6K1, ARIH1, NETO2, TES, SCAND1, GML, FKBP1A, ABCB11, CST8, RNH1, SPR, SIAH1, TTC21B, TCP10L3, FBXW7,
CCZ1B, OR5I1, GTPBP10, CLDN18, DBH, SLC12A5, HLA-DRB4, ART4, MGC2752, EXOG, DBF4B, S1PR4, EPB41L5, GDF5, MLLT1, EFNA3, DIAPH2-AS1, TSPAN15, H4C4, NUDC, LOC51145, LGALS4, SNX15, N4BP1, AKAP6,
IL36R, C1QL1, RNF34, SLC38A12, CRYBA2, SERPINE1, ALX4, LY6G6E, OSBP, RADX, ZNF214, KIR3DL3, TRIM46, RERGL, SCRT1, SOD3, GTF2H3, LOC100506571, EPHA1, GRB10, NPFFR1, TMEM177, PC, INSL6, ZNF358,
GK2, AMBRA1, CNR2, GOLGA8A, SMAD6, NOL9, P2RX6, MYO16, LINC03124, RPS15, MAN1A2, ART1, SCN4A, EXTL1, MKRN7P, PURG, HNF4A, CLCN1, TRAF6, SOX21, CYP3A4, FGF12, PNMA2, GIMAP6, KLF15,
PAICS, KLK15, ERN1, RPS6KB1, NIF3L1, WTAP, PRDM8, BCL9, ZDHHC6, IRGC, BTC, RBM4B, CEP41, CCAR2, PML, CLDN8, GLRA1, RSPH14, TUBA1A, TOR3A, WDR74, MBD3, PDPK1, EIF3G, EBLN2,
ABCD2, EGFR, ZFHX2, FMO4, IFNA10, TFIP11, DMBT1, PROZ, TUBB2A, ALDOAP2, EDC3, SAFB, UCP3, GH1, PLPPR3, NUCB2, KCNK5, NXT1, SUPT6H, NR1D2, SLC30A10, VGLL4, SGCD, RNASE1, GNAS,
ALDH2, EFNA2, GRIA3, ARMC6, IFNA7, DNAAF1, CMKLR2, SLC6A20, P2RX2, FARSA, AP4M1, LARGE1, BMP3, RUNX2, RANBP1, IHH, BMX, HSD11B2, GABRA5, CCR10, MAPT, SMG7-AS1, RIN3, PLCL2, ASCL3,
MACO1, ABCC1, KRT9, SLC18A3, KCNE1, KLHL1, COIL, ASIC4, WDR18, CCDC30, MMACHC, OAZ3, PLIN2, ZNF215, RERE, A1CF, ELOB, RNF111, AMOT, NDUFA13, PLAAT3, MTSS2, PLCG1, TCF15, IL9,
RAB8B, ECE2, WDR25, PRKCG, TTLL7, CIB2, WDR59, CAPN2, CLDN4, DIABLO, BRF1, CBX2, NTN1, TMEFF1, ZCCHC10, DRC4, VN1R1, SLC66A1, SZRD1, CCDC106, SLC29A3, TRNAU1AP, GDF2, DCUN1D4, DNAJA3,
SEC14L4, GPR173, TNFRSF10D, MED27, MYCNOS, TRIM3, SSX2IP, PRDM16, ZKSCAN4, AMIGO2, MYO5A, KCNH1, B3GALT1, POLR2C, ATP2B3, AFDN, SPTAN1, RPAP2, TRIM15, RPS3A, AP4S1, MOSPD3, HPRT1, TSPAN12, DENND5A
